# RBM34 (DataSet_02_141)

Organism: Homo sapiens
Source: KnockTF
Method: differential expression after knockdown or knockout of a transcription factor or cofactor; direction is not given

Most changed genes, in the source's order (500):
MYO1H, ITGAL, LIF, MIA, ZIC1, DOCK5, ANKRD6, HPGDS, PHF21B, ADAMTS10, MDGA2, DNAH11, SLC4A3, KIF19, SASH3, LPP, DISC1, MYO1A, DNAI1, IL11, TMEM184A, RASGRF1, EVPL, DRC3, GRAMD2A,
TBC1D26, MYLK2, H2AC12, TG, UBASH3B, ARHGEF37, SERPINB2, DPYSL4, PLD4, FAIM2, TRAF3IP3, RASAL3, PTPRZ1, EIF4E1B, PHETA2, RAG2, GGT5, CNTN3, ERMN, LGI2, DISP1, LOC100240735, ACP5, ADAT3, PLEK,
CD101, DRD4, DPYSL3, FBLN2, ZNF829, CARMIL3, C17orf107, PCDHGB5, CACNA2D4, PAPOLB, MSI1, IL17REL, FZD9, ATAD3C, RAB43, SLFN13, CHRNA2, GLS2, MMRN1, SLC18A2, XIRP1, RIMKLA, NEU4, CCL2, CDC42EP5,
RRAGD, ANK2, PLB1, ARHGEF33, DSCR9, PALM2AKAP2, MFAP3L, ITGA6, CRYBG1, KLF12, ARHGAP32, SUSD4, PPP1R3A, SLC22A13, CACNB4, COL4A6, MUSTN1, KCNK2, ZNHIT2, RAPGEF4, FBLIM1, ZBTB16, SH2B2, HOMER2, SLC9A7,
APC2, GRIA3, PGM5, UNC5C, TMEM207, OR4F21, ATP4A, MBLAC1, CITED4, EDA2R, ABTB2, PDE4D, TMEM40, DUOX1, RAB15, PRR7, PTPRM, DNAH7, EPHB2, GNAT2, DSC1, STAT4, LPAR6, ZMYND15, MFSD2A,
LYNX1, SLCO6A1, LOC100294362, ZNF628, SCARNA2, ADAP1, CNTN5, CATSPERG, ITGAX, NAPSB, PPP1R1B, KIF17, WWC1, DNAH6, XPNPEP2, GNAL, CFAP299, TNFRSF9, C9orf43, TNC, GDF1, CYP2E1, ANO1, GOLM1, IL33,
KCND2, H1-0, LTB, CCDC154, CLEC18C, DZIP1L, SYT1, SEMA3C, ADCY2, IGSF9, COL10A1, GPR84, OR13A1, SH3TC1, AGAP2, TPD52, TMEM125, NKD2, DPYD, ITGA3, TGFB2, TSHZ3, GJA3, PLEKHG3, DAGLA,
EMX1, FAM171B, TTBK1, BDH1, TMEM63C, TP53I11, GDPD4, SLC35F3, ERC2, BOLL, H2AC16, AKAP13, H3-5, OMP, C2orf81, NPHP1, CT47B1, NRXN2, MCF2L, ADRA1D, FNDC11, ARHGAP10, GSDMC, CPA5, VAT1L,
SNX31, HECW2, H2AC15, BIRC7, ZNF556, CHN1, MUC20, GABRG2, SOX15, GATA5, UACA, SVOPL, DUSP2, ADCY1, VASN, SYN3, SCRT1, CXCL1, PLEKHB1, LIPA, RPSAP9, GAL3ST1, KANK3, B3GNT8, EML1,
PDZD7, LRP2, OR2T8, SCAND1, NKAIN1, JAML, PDZK1, ADRA2C, H2AC19, FAM186B, SLC23A1, PLXNA2, ADCY9, CCDC85B, FSTL4, ABLIM1, MARVELD3, STRA6, ZNF362, HSPA12A, TMPRSS9, PPL, TEX14, GPC1, LAMA2,
BACH2, ANGPTL4, TAC1, SEMA3G, CALCRL, LAMB4, CPE, WDFY4, HSPA12B, SCN7A, MYOF, EPHA2, IFIT5, AFAP1L1, LRRC43, FHIP1A, CDYL2, SYCE1, LOC100128398, VWA1, NKPD1, B3GNT3, GREM2, ADIPOQ, SRPK3,
CLCN1, SLC38A3, LOC440028, PCDHGA10, LHX1, PRAG1, SLC7A5P1, PDF, IGFBP6, JAK3, NCF2, SLC25A34, ELFN1, MYH3, ABCC3, DSC3, FOXD3, CD274, DYDC2, SH3RF2, JOSD2, CPA4, TMEM92, RNASE10, PRR22,
TLN2, SLC4A8, CKM, SLC16A6, CYP1A1, CYP2U1, PDE6G, LOC401127, ISG20, CDH18, SIGLEC8, TXNDC2, FASLG, PLXDC2, SPDEF, LRRC49, FNDC7, ADAMTS9, MMP23B, H2AC17, HSD17B7P2, CCDC81, SLC2A9, MSMB, PCBP3,
HTR7P1, C2orf80, RFPL4A, ABCB1, SLC7A7, EGFL7, STRC, C16orf86, MEIS3, SPATA2L, EGR1, EBF4, DSP, TRIM9, KLF8, TFEB, IQCN, NECTIN4, SOX13, SPARCL1, FRZB, UBTD1, SYNPO2L, ZNF540, ADORA2A,
DNAI7, TSPAN8, C1QTNF12, KRT79, RSAD2, CXADR, LIME1, ADAMTS13, CES1P1, PLA2G2C, PTPRN, TMEM163, GFAP, BAIAP2L2, CORIN, TRAPPC5, NPAS1, FAM53A, AS3MT, GCKR, HAL, RIN3, CHST5, SERPINE2, CHST7,
GAS2, SGCB, IL12A, SLFNL1, RBM34, NOS3, CATSPER1, LAT2, MEST, BHLHA15, ARHGAP30, MYRIP, MOG, HAPLN2, TIE1, COL5A1, SEC14L4, NPR1, CFAP184, IGFL4, SYCE1L, OPLAH, NCF4, ROPN1L, FES,
GABBR2, CHRM4, H3C13, AP1M2, RASL10B, COL1A1, TMEM106A, ADCK5, MCRIP1, DSG1, NOXA1, TRIM73, XKR9, SLC26A1, GATA4, MEGF11, TMED6, GPR55, LOXL3, GRIN2C, SCARNA17, RUNX3, SIVA1, TMEM132A, RYR2,
CHPF, APOC2, POTEF, AIM2, ETV2, CATSPERB, ZNF653, AFAP1, CPNE5, SLAIN1, CMTM1, ZNRD2, SOX8, PAX7, CD4, SLAMF7, PPP1R3F, CELSR1, ATP8B1, NINL, COL20A1, ZFR2, SULT2A1, PITX3, TECTA,
RIPOR2, PPP4R4, ABCC11, BTN1A1, NCAN, MYH11, DSG3, NACAD, TACC2, DUOX2, FBN3, ADHFE1, HMGA2, TUBA3E, ZNF837, BMP3, SLC5A10, ABCA9, DGKI, ZNF382, PLXDC1, AKNAD1, SGSM1, BTNL3, HTRA3,
BNC2, LRRN3, CSPG4, HSPB7, RGMB, BRSK2, ZNF843, TMEM151B, RP1L1, OLFML2A, POU3F1, ZACN, ATL1, TOX, NEURL1B, NDOR1, GZMM, JUNB, CD109, CD79B, C1orf54, ITGB4, SMPD3, ABHD8, ARSA
